pinacidil-5456
Homo sapiens, Harmonizome dataset CMAP Signatures of Differentially Expressed Genes for Small Molecules

Set type: small molecule perturbation
Association: gene-small molecule associations by differential expression of gene following small molecule perturbation
Measurement: gene expression by microarray

Increased expression (97):
- ABL2 (ABL proto-oncogene 2, non-receptor tyrosine kinase)
- ADAM12 (ADAM metallopeptidase domain 12)
- ADAMDEC1 (ADAM like decysin 1)
- AEBP1 (AE binding protein 1)
- AMPD3 (adenosine monophosphate deaminase 3)
- AMT (aminomethyltransferase)
- ANXA2P3 (annexin A2 pseudogene 3)
- APAF1 (apoptotic peptidase activating factor 1)
- ATP11A (ATPase phospholipid transporting 11A)
- ATP6V1B1 (ATPase H+ transporting V1 subunit B1)
- BIN1 (bridging integrator 1)
- BRD4 (bromodomain containing 4)
- CADM4 (cell adhesion molecule 4)
- CALML3 (calmodulin like 3)
- CCL19 (C-C motif chemokine ligand 19)
- CD1A (CD1a molecule)
- CDH6 (cadherin 6)
- CDK19 (cyclin dependent kinase 19)
- CDK6 (cyclin dependent kinase 6)
- CEACAM7 (CEA cell adhesion molecule 7)
- CNTNAP1 (contactin associated protein 1)
- CREBBP (CREB binding lysine acetyltransferase)
- CSF2RA (colony stimulating factor 2 receptor subunit alpha)
- CSNK1G1 (casein kinase 1 gamma 1)
- CXCR1 (C-X-C motif chemokine receptor 1)
- CYP4F12 (cytochrome P450 family 4 subfamily F member 12)
- CYP7B1 (cytochrome P450 family 7 subfamily B member 1)
- DHRS7 (dehydrogenase/reductase 7)
- DNASE1L3 (deoxyribonuclease 1L3)
- EFNB3 (ephrin B3)
- EGR2 (early growth response 2)
- EML2 (EMAP like 2)
- ERC1 (ELKS/RAB6-interacting/CAST family member 1)
- FHL1 (four and a half LIM domains 1)
- GC (GC vitamin D binding protein)
- GK3 (glycerol kinase 3)
- GNG3 (G protein subunit gamma 3)
- GPR162 (G protein-coupled receptor 162)
- HGFAC (HGF activator)
- HIPK3 (homeodomain interacting protein kinase 3)
- HOXD1 (homeobox D1)
- HYMAI (hydatidiform mole associated and imprinted)
- ICA1 (islet cell autoantigen 1)
- ITGB7 (integrin subunit beta 7)
- ITK (IL2 inducible T cell kinase)
- KCNIP1 (potassium voltage-gated channel interacting protein 1)
- KCNMA1 (potassium calcium-activated channel subfamily M alpha 1)
- KHSRP (KH-type splicing regulatory protein)
- LATS1 (large tumor suppressor kinase 1)
- LY6G6C (lymphocyte antigen 6 family member G6C)
- MC5R (melanocortin 5 receptor)
- MDM2 (MDM2 proto-oncogene)
- MEF2C (myocyte enhancer factor 2C)
- MLANA (melan-A)
- MRPL20 (mitochondrial ribosomal protein L20)
- MYL4 (myosin light chain 4)
- MYOC (myocilin)
- NF1 (neurofibromin 1)
- NHERF2 (NHERF family PDZ scaffold protein 2)
- NIPSNAP3B (nipsnap homolog 3B)
- NR3C1 (nuclear receptor subfamily 3 group C member 1)
- NR6A1 (nuclear receptor subfamily 6 group A member 1)
- OASL (2'-5'-oligoadenylate synthetase like)
- P2RY4 (pyrimidinergic receptor P2Y4)
- PDK4 (pyruvate dehydrogenase kinase 4)
- PDZK1IP1 (PDZK1 interacting protein 1)
- PEG3 (paternally expressed 3)
- PGAP3 (post-GPI attachment to proteins phospholipase 3)
- PIP (prolactin induced protein)
- PON3 (paraoxonase 3)
- PRKAR1B (protein kinase cAMP-dependent type I regulatory subunit beta)
- PRM1 (protamine 1)
- PTGS1 (prostaglandin-endoperoxide synthase 1)
- PTPRH (protein tyrosine phosphatase receptor type H)
- RAB40C (RAB40C, member RAS oncogene family)
- RARRES2 (retinoic acid receptor responder 2)
- RGS7 (regulator of G protein signaling 7)
- RPL23AP32 (ribosomal protein L23a pseudogene 32)
- RTN1 (reticulon 1)
- RUNX3 (RUNX family transcription factor 3)
- SLC35E2A (solute carrier family 35 member E2A (pseudogene))
- SLC7A10 (solute carrier family 7 member 10)
- SLC7A7 (solute carrier family 7 member 7)
- SOX9 (SRY-box transcription factor 9)
- SPAG8 (sperm associated antigen 8)
- SPOCK2 (SPARC (osteonectin), cwcv and kazal like domains proteoglycan 2)
- STYK1 (STY kinase 1)
- TNFRSF10C (TNF receptor superfamily member 10c)
- TNFRSF8 (TNF receptor superfamily member 8)
- TNXB (tenascin XB)
- TULP2 (TUB like protein 2)
- UTS2 (urotensin 2)
- VN1R1 (vomeronasal 1 receptor 1)
- XYLB (xylulokinase)
- ZCCHC24 (zinc finger CCHC-type containing 24)
- ZNF750 (zinc finger protein 750)
- ZZEF1 (zinc finger ZZ-type and EF-hand domain containing 1)

Decreased expression (97):
- ABHD18 (abhydrolase domain containing 18)
- ACBD4 (acyl-CoA binding domain containing 4)
- ACTG2 (actin gamma 2, smooth muscle)
- ALPK1 (alpha kinase 1)
- ANP32A-IT1 (ANP32A intronic transcript 1)
- APBB3 (amyloid beta precursor protein binding family B member 3)
- ARHGAP10 (Rho GTPase activating protein 10)
- ATP8B2 (ATPase phospholipid transporting 8B2)
- BBS10 (Bardet-Biedl syndrome 10)
- C10orf95 (chromosome 10 open reading frame 95)
- C1QTNF3 (C1q and TNF related 3)
- CAPN5 (calpain 5)
- CCP110 (centriolar coiled-coil protein 110)
- CD83 (CD83 molecule)
- CEMIP (cell migration inducing hyaluronidase 1)
- CHST11 (carbohydrate sulfotransferase 11)
- CLCN5 (Cl-/H+ antiporter 5)
- CLGN (calmegin)
- CLSPN (claspin)
- CRABP1 (cellular retinoic acid binding protein 1)
- CST6 (cystatin E/M)
- DCAF10 (DDB1 and CUL4 associated factor 10)
- DET1 (DET1 partner of COP1 E3 ubiquitin ligase)
- DGKE (diacylglycerol kinase epsilon)
- DNMT3A (DNA methyltransferase 3 alpha)
- EDAR (ectodysplasin A receptor)
- EMID1 (EMI domain containing 1)
- F3 (coagulation factor III, tissue factor)
- FER (FER tyrosine kinase)
- FLT4 (fms related receptor tyrosine kinase 4)
- GADD45G (growth arrest and DNA damage inducible gamma)
- GAMT (guanidinoacetate N-methyltransferase)
- GLB1L (galactosidase beta 1 like)
- GTF3C5 (general transcription factor IIIC subunit 5)
- H2AC15 (H2A clustered histone 15)
- H4C3 (H4 clustered histone 3)
- IFI6 (interferon alpha inducible protein 6)
- IL15RA (interleukin 15 receptor subunit alpha)
- INKA2 (inka box actin regulator 2)
- ITGA10 (integrin subunit alpha 10)
- KIAA0894
- KLHL28 (kelch like family member 28)
- KLK5 (kallikrein related peptidase 5)
- KRT13 (keratin 13)
- LIN7A (lin-7 cell polarity scaffold A)
- LOC100286895 (cell division cycle 27 homolog pseudogene)
- LRRC37A3 (leucine rich repeat containing 37 member A3)
- MACF1 (microtubule actin crosslinking factor 1)
- MAP3K1 (mitogen-activated protein kinase kinase kinase 1)
- MATK (megakaryocyte-associated tyrosine kinase)
- MED15 (mediator complex subunit 15)
- MRPS18C (mitochondrial ribosomal protein S18C)
- MTNAP1 (mitochondrial nucleoid associated protein 1)
- MUC3A (mucin 3A, cell surface associated)
- NDE1 (nudE neurodevelopment protein 1)
- NOD1 (nucleotide binding oligomerization domain containing 1)
- NOL10 (nucleolar protein 10)
- NRSN2 (neurensin 2)
- NXPE3 (neurexophilin and PC-esterase domain family member 3)
- OSMR (oncostatin M receptor)
- PDE8B (phosphodiesterase 8B)
- PDK1 (pyruvate dehydrogenase kinase 1)
- PHC1 (polyhomeotic homolog 1)
- PIGH (phosphatidylinositol glycan anchor biosynthesis class H)
- PIGZ (phosphatidylinositol glycan anchor biosynthesis class Z (Gwada blood group))
- PLA2G3 (phospholipase A2 group III)
- PLCB3 (phospholipase C beta 3)
- PLEKHA2 (pleckstrin homology domain containing A2)
- PLEKHB1 (pleckstrin homology domain containing B1)
- POLR1F (RNA polymerase I subunit F)
- PRICKLE3 (prickle planar cell polarity protein 3)
- RALGPS2 (Ral GEF with PH domain and SH3 binding motif 2)
- RHPN1-AS1 (RHPN1 antisense RNA 1)
- RNF39 (ring finger protein 39)
- SENP7 (SUMO specific peptidase 7)
- SH2B3 (SH2B adaptor protein 3)
- SLC20A2 (solute carrier family 20 member 2)
- SLC44A1 (solute carrier family 44 member 1)
- SNAPC2 (small nuclear RNA activating complex polypeptide 2)
- SPRYD7 (SPRY domain containing 7)
- STAG3L1 (STAG3 cohesin complex component like 1 (pseudogene))
- STEAP4 (STEAP4 metalloreductase)
- TAOK1 (TAO kinase 1)
- TEP1 (telomerase associated protein 1)
- TGFB1I1 (transforming growth factor beta 1 induced transcript 1)
- TRAPPC14 (trafficking protein particle complex subunit 14)
- TRIM21 (tripartite motif containing 21)
- TUBG2 (tubulin gamma 2)
- UPP1 (uridine phosphorylase 1)
- USB1 (U6 snRNA biogenesis phosphodiesterase 1)
- USP6 (ubiquitin specific peptidase 6)
- VPS33A (VPS33A core subunit of CORVET and HOPS complexes)
- ZNF189 (zinc finger protein 189)
- ZNF324 (zinc finger protein 324)
- ZNF480 (zinc finger protein 480)
- ZNF652 (zinc finger protein 652)
- ZNF862 (zinc finger protein 862)
